Organism: Homo sapiens
Source: CM4AI KOLF21J CRISPRi Gene Perturbation Atlas, Harmonizome

Up-regulated genes (289):
AZGP1, ZNF554, EPO, ELK1, ANKRD53, CXCL6, RBBP8NL, GPR150, TUT4, ADAM8, C4orf17, DRD1, SPMIP9, IDO2, TMEM156, EDAR, MATN3, LYZL6, AQP6, DMBT1, CLDN11, ABCA4, FAM240C, IL12RB1, ORAI3,
KLF9, SP6, SIGLEC5, FIBIN, STAB1, MMP10, CEP104, GC, RAB41, CLDN22, ITGAL, MAOA, PTPN7, GBX2, ANP32E, ELAVL3, PGA5, CARNS1, NLRP8, FCHO1, SPATA16, DPPA3, RNF148, CEACAM16, AKNAD1,
SLFN12, TMEM151A, CCR6, CORO6, IAPP, RUMY1, OR3A1, TIE1, CXorf49C, CYP3A4, AKR7A3, PLCD4, NXPH4, TNIP3, CAMK1G, TBATA, TULP1, SF3B1, PKHD1L1, IGSF3, C2CD2, H2BC9, CEBPG, FAM25A, SDR16C5,
STAMBPL1, FAM90A26, GGT5, TINAGL1, DEXI, CD300E, CHST5, TAT, OR51M1, GCSAM, KPNA3, SERPINA10, TUBB8, OR2L2, PRL, HEATR9, VPS52, SELPLG, CCDC92, TEKT1, FAM90A12, CDAN1, ORM2, SMPD1, PAPPA2,
OR2A12, SULT2A1, QPRT, WDR12, ABCA8, CABP4, SAMD15, DACT2, KLHL5, KCNJ15, ABT1, ARMH2, CD300LF, PRSS21, MLN, KL, STMN4, PNPLA2, IFIT5, AADAC, SLC7A6, LGSN, LY6L, SCN3A, DLX4,
PLA2G4F, SLC35G2, ITK, SPRR2D, SLC28A1, ABRA, FIMP1, BTBD19, KAT6A, TBX10, NLRP6, ACBD5, FAM89B, LRRC4B, DRD2, CD5, FCGR3B, SYTL4, NIPAL4, GFRA3, PIK3CD, SCN2B, IL12A, SLC51B, MID1,
NUFIP2, ACP4, TUBGCP6, SHE, IYD, ANXA10, RTL9, RGCC, GPR20, RP1L1, ISL2, CXCL11, PI15, IFITM5, CHRNB3, TIMD4, TGM4, CERS4, MMRN1, CLEC19A, MLANA, GAB4, SRGN, UBE3C, ATOX1,
AMPD3, AVPR2, KCNA1, DRD3, CRHR1, RPL3L, SNRNP200, HCRTR2, GARIN4, TCEA3, SLC10A6, TPPP, OR10G4, ROR1, PDE3B, GRXCR2, SEC14L1, MISP, CBX8, ZNF239, RNF224, TUBA4B, PLIN4, ALX3, IRX4,
ZNF99, VPREB3, UBQLNL, SLC6A2, B4GALNT1, CORO2B, OXT, MTRR, KCTD14, GSTT4, CYB5R5, SCRG1, PXMP4, ELANE, SPEM1, IL17B, SCRT1, TBX20, UTP20, TBXA2R, SAMD9L, OR10G7, ITPKA, ZPLD1, CXorf58,
CTXN2, ZMAT2, TGFB1I1, FGD2, UCP1, EPHB2, ABCC12, CGB2, CELF3, GPX6, FNDC7, OVOL3, ANKRD2, OLIG1, KCNC2, NPIPA3, TSPAN32, ERVFRD-1, NMUR1, SMCO1, MLC1, LBX2, C1QL2, TSEN54, GPR75,
AQP1, BDH1, ZC3H11B, SLFN12L, SPATA9, CCDC87, PRSS38, SPAG6, TRIM15, P3H3, OR14A2, CPSF7, GABRR2, TIGAR, KLHL1, OR10G3, PENK, PODN, REP15, FAM181B, SRGAP2C, GJB1, MUC17, RNF38, PRSS55,
SORT1, GATA4, HS2ST1, DDN, MYMK, ANGPTL8, EVI5, TRIM29, EPCIP, PCBP4, TMEM80, NBPF8, PCDHA5, ROPN1L

Silenced gene: SLC27A6
